Gene set: BRD-K06817181_-666_A375_6.0_h_10.0_um
Species: Homo sapiens
Database: Harmonizome dataset LINCS L1000 CMAP Signatures of Differentially Expressed Genes for Small Molecules
Set type: small molecule perturbation
Association: gene-small molecule associations by differential expression of gene following small molecule perturbation
Measurement: gene expression by L1000 assay

Increased expression (19):
SQSTM1, ABCC4, ADM, CDKN1A, HMOX1, FABP4, WSB1, NQO1, TXNRD1, COL1A2, KCTD12, CLU, AKR1C1, GCLM, SLC7A11, PRKAR2B, CD36, AKR1C2, GNG11

Decreased expression (9):
- PLK1 (polo like kinase 1)
- ADGRG6 (adhesion G protein-coupled receptor G6)
- RNF128 (ring finger protein 128)
- LGALS1 (galectin 1)
- SPATS2L (spermatogenesis associated serine rich 2 like)
- GNAS (GNAS complex locus)
- ALB (albumin)
- GRB14 (growth factor receptor bound protein 14)
- RPN2 (ribophorin II)
